Silenced gene: GTF2H3
Species: Homo sapiens
Database: CM4AI KOLF21J CRISPRi Gene Perturbation Atlas, Harmonizome

Up-regulated genes (289):
AASS, ABHD6, ACTG2, ADAM10, ADAM18, ADAMTS18, ADPRH, AHR, AKR1D1, ANKRD61, ANPEP, AQP6, ARHGAP15, ARL14EPL, ASB14, ASCC3, ASXL3, B4GALNT3, BACE1, BAHD1, BATF3, BAZ2B, BEND2, BEST1, C10orf67,
C16orf54, C17orf113, C1orf56, C22orf42, C9orf43, CACNA2D4, CALD1, CASP4, CCDC83, CD177, CD1C, CD1D, CD200R1, CD5, CDC14B, CDH22, CDK20, CFAP157, CHI3L2, CHL1, CHRNB2, CHRND, CKM, CLEC20A, CLEC4D,
CLPSL1, CNBD1, CNR1, CNTN5, COL2A1, CRB1, CSPG4, CTAGE15, CTPS2, CYP26B1, CYP2E1, DAND5, DDAH1, DIO3, DMTN, DNASE2B, DPH1, DUSP13B, DUSP2, EDC4, EFCC1, EIF2S3B, EIF4H, ELFN1, ELFN2,
EMC2, EMP3, EPHA10, EPHA3, EPHA6, EXOC3L2, F11, FAM13B, FAM181B, FBLN2, FBXO15, FGF16, FGF22, FGF7, FGR, FIRRM, FNDC1, FSTL3, GBA3, GCK, GCSAML, GDPD5, GLYAT, GOLGA4, GOLGA8R,
GPHN, GPR137B, GRHL3, GRM6, GYPE, H1-8, H2BC13, HAPSTR2, HGD, HLA-DQB1, HNF1B, HSCB, HSD17B13, IAPP, IDNK, IFI6, IFIT2, IL11, IL17RA, IL23A, IL4I1, ILDR1, IRF8, ISLR, KATNIP,
KBTBD2, KCNK13, KCNK7, KDM2B, KIAA0232, KIF12, KIF3A, KLF4, KLHL31, LANCL3, LETM2, LGI1, LGR6, LHX6, LIN54, LMO2, LOC122539214, LOC124900192, LRMDA, LRRC56, LRRTM1, LY6G6C, LYG2, MAN1A1, MAP1LC3C,
MAP3K6, MAP3K7, MAP4K5, MC1R, MCHR2, MDGA1, MEPE, MGAT4D, MMP3, MUC5B, MYF5, NAGS, NCAN, NDST2, NECAB3, NICN1, NPAP1, NPM2, NR2C1, NTMT2, NTRK1, NUTM2A, NWD2, OLFM3, OR12D2,
PARP3, PAX8, PCDH11X, PCDHA1, PCDHB12, PDCD4, PDCD5, PEAR1, PELI1, PERM1, PI15, PIRT, PLA2G4E, PLAT, POLR2J2, POMZP3, POSTN, PPARG, PRB3, PRDM1, PRR35, PRRT1B, PTPRH, PTPRQ, PVALEF,
PXT1, R3HDML, RAB33A, RAD9B, RAG2, RALGAPA2, RALGPS2, RAP1GAP, RASA4B, RBP2, REELD1, RELN, REN, RFX6, RFX8, RGS20, RIC1, RIMBP2, RNF141, RNF43, ROBO2, SAP25, SCARF1, SCGB1A1, SCPEP1,
SGPP1, SH2D6, SHBG, SLC16A11, SLC2A2, SLC30A4, SLC35F3, SLC35F4, SLC39A12, SLC46A1, SLC51B, SLC5A11, SLC5A9, SLCO1C1, SLX1A, SOAT2, SOX21, SPNS2, SPP2, SPSB3, SYCP3, SYNDIG1, TAS2R8, TBC1D3L, TBX22,
TCF25, TCFL5, TCIRG1, TERB1, TEX12, TEX46, TFEB, TLE6, TLR2, TMEM151A, TMEM204, TMEM233, TMEM88, TMX2, TNFRSF10D, TPTE2, TRAF6, TRPM8, TRPV6, TSGA10IP, TSLP, TTLL2, UAP1, UBB, UBR3,
ULK4, UNC13D, UNC93A, UPK1B, VSTM2L, ZNF160, ZNF285, ZNF383, ZNF436, ZNF500, ZNF534, ZNF540, ZNF611, ZNF799
